Insm1 KO mouse GSE46139 sample 2229
Mus musculus, Enrichr library Gene Perturbations from GEO

Study: GSE46139
Set type: genes differentially expressed after knockdown, knockout, mutation or overexpression of the named gene
Resource: http://www.ncbi.nlm.nih.gov/geo/

Up-regulated or higher (291):
Septin2, Tapt1, Ctnnal1, Rps4x, Ankmy2, Adipor1, Smarca2, Rpl41, Ddit4l, Uqcr10, Rpl35a, Cox7c, Ndrg1, Slc27a2, Zfp608, Gak, Hsd17b4, Irf2, Rpl31, Csrp2, Pigx, Ilf2, Tcf7l1, Strap, Anapc13,
Tmem256, Axl, Hey1, Itprid2, Pdlim3, Zfas1, Zfp362, Urod, Zfp46, Wwc2, Emp1, Grb10, Uaca, Midn, Rpl35, Eif3f, Fau, Adnp, Ndufa6, Tgfbr2, Tspan12, Nherf1, Fnbp1l, S100a8, Ost4,
Rps10, Nuak2, Cox14, Amfr, Ubap2, Mfge8, Nras, Ext1, Rps20, Tubb2b, Mif, Dlk1, Cox5b, Ifitm2, Serf2, Atp5f1b, Gpc3, Cers2, Prdx4, Styx, Klk8, Aldoc, Manbal, Arhgef19, Akr1a1,
Cdv3, Gpc1, Prr15, Cmc1, Col4a2, Col18a1, Tead2, Tnfaip1, Rpl27, Msx1, Ldha, Rps12, Rps24, F2r, Pdpn, Rnpepl1, Rab15, Rpl10, Tcf4, Pfkl, Eno1, Slc2a1, Anxa2, Acadm, Psma5,
Tpbg, Trim8, Rpl19, Nfib, Rps27, Tnnt1, Timp2, Ndufa3, Rps13, Rbms2, Eif2s3y, Rbpms, Rps19, Alad, Rpl24, Nck2, Ppic, Ctnna1, Maged1, Hsd17b8, Nrcam, Zmat4, Mycl, Tmem68, Zfyve21,
Esam, Rtraf, Rpa3, Aprt, Six1, Calml4, Elovl5, Reep1, Gab1, Stfa1, Grn, Ptprd, Ocrl, Rpl12, Pik3r1, Txndc15, Msc, Vezf1, Robo1, Bnip3l, Gpx1, Prdx1, Cdkn1c, Efna5, Pttg1ip,
Grhl2, Chrnb1, Tlk1, Ppp1r1a, Igf2bp2, Crip2, Slc40a1, Nisch, Ppp1r9a, Ppp1r3c, Gadd45g, Sall2, Selenoh, Rpl23a, Phactr4, Rbm5, Abhd14b, Cul7, Kdm3a, Ech1, S100a9, Ets2, Uqcrh, Il11ra1, Rpl34,
Pop4, Ostf1, Uqcrc2, Siva1, Satb1, Tenm4, Llgl2, Hp1bp3, Lamc1, Gapdh, Arglu1, Mmp14, Gtpbp2, Atp5mj, Ogt, Thap11, Fam53a, Reln, Sap30l, Txnip, Bdh2, Gsta4, Endod1, Sparc, Ripk4,
Tmbim6, Myl1, Nrep, Mfap2, Glo1, Tmem9, Ldb1, Specc1l, Zfhx3, Rps21, Taldo1, Aplp2, Wbp1l, Sdk1, Dennd2b, Rps7, Rpl22, Cldn4, Rasl11b, Actc1, Parva, Cstb, Trmt1l, Casp2, Ckb,
Lmo4, Nfatc4, Sln, Myh9, Snn, Bri3, Ssr3, Igfbp5, Ddrgk1, Nfix, Atp6v0e, Mt1, Hyal2, Ralbp1, Rplp1, Atp5if1, Rpl36a, Eml4, Eef1g, Hspa8, Hmgn3, Zyx, Fam114a2, Laptm5, Mdk,
Cadps2, Vcl, Higd2a, Mgp, Rps9, Gspt1, Nxn, Smarca1, Rps16, Zfp36l1, Slc1a3, Maf1, Npm3-ps1, Rnaset2b, Smad4, Parm1, Rps15, Triobp, Agrn, Arl6ip1, Pde1b, Upf2, Hsf1, St6gal1, Cyb5b,
Flrt3, Matr3, Rps14, Entpd4, Sulf1, Rpl39, Lrig3, Fkbp4, Pdgfa, Lamp2, Dynlt2b, Col4a1, Garnl3, Tsc2, Rpl37, Cldn6

Down-regulated or lower (309):
Aatk, Acadsb, Acd, Acot13, Adprh, Ahi1, Anapc16, Ankrd10, Anxa5, Ap3b2, Aplp1, Arhgap44, Arl1, Arl8a, Armcx2, Armcx3, Arxes2, Atp1a1, Atp5f1a, Atp5f1c, Atp5mc1, Atp5mf, Atp5mg, Atp6v0b, Atp6v0d1,
Atp6v1b2, Atp6v1e1, Bag1, Bbs4, Bcas2, Bex2, Bex3, Bscl2, Btg1, Calm3, Camk2n1, Cartpt, Cbfb, Ccnd2, Ccpg1, Cct8, Cd81, Cdk2ap1, Celsr3, Cga, Cggbp1, Chchd1, Chga, Chgb, Chmp4b,
Cibar2, Cldn11, Cmas, Cntn1, Copb2, Copz1, Cox17, Cox5a, Cox6a1, Cox6c, Cst3, Ctsb, Dazap2, Dcn, Ddx39b, Ddx3x, Dgkk, Dner, Dtx3, Dusp26, Dynll1, Ebpl, Edf1, Elapor1, Emg1,
Enpp2, Erh, Erp29, Fah, Fam131a, Ffar4, Flywch2, Foxq1, Fth1, Fubp3, Fxyd6, Gap43, Gars1, Gata2, Gdap1, Gh, Ghrhr, Gja1, Glrx5, Gnas, Gnb2, Gng10, Gnptg, Gorasp2, Gprin1,
Grcc10, H19, H1f0, H2ac10, H2ac15, H2ac20, H2ac22, H2ac7, H2bc4, H3c13, H3f3b, H3f5, Hacd3, Hadhb, Hbb-b2, Hbb-bt, Hcfc1, Hdac2, Hdc, HIST1H2AP, Hmgn2, Hnrnpab, Hnrnpm, Hsp90b1, Hspd1,
Hspe1, Htatsf1, Huwe1, Idh2, Igf2, Igsf1, Jpt1, Kdm1a, Kif5c, Klf9, Klhdc10, Klhl7, Kpnb1, Krt90, Krtcap2, Lmnb1, Lrp11, Ly6h, Macroh2a1, Magee1, Man2a1, Med28, Mis18a, Mrpl17, Mrpl20,
Mrpl52, Mrps18c, Mrps6, Myl6, Myt1, Nalf1, Nap1l4, Nap1l5, Ndn, Ndufa1, Ndufb8, Ndufb9, Ndufc2, Ndufs4, Ndufs6, Ndufs8, Nelfcd, Neurod4, Nme1, Nnat, Npm1, Nptn, Nr2f1, Nudt11, Oaz1,
Ostc, Pabpc1, Paip2, Park7, Pdia3, Pfdn2, Pgrmc1, Pim3, Pkm, Pla2g12a, Pld3, Rbp4, Polr2g, Pomc, Pomp, Pou1f1, Ppa1, Ppp1r11, Ppp3r1, Prelid1, Prelid3b, Prepl, Prkacb, Prmt1, Prnp,
Psat1, Psma3, Psmb2, Psmb4, Psmb6, Psmc2, Psmd4, Ptges3, Ptma, Ptn, R3hdm2, Rab27a, Rab5c, Rangap1, Rap1b, Rap1gap2, Rbx1, Resp18, Rhbdl2, Rnasek, Rogdi, Rpl23, Rpl28, Rpl29, Rpl36al,
Rpl37a, Rpl5, Rpn2, Rps17, Rps26, Rps3, Rps3a1, Rxrg, S100a10, Scg2, Scg3, Scg5, Sdhaf4, Sec13, Sec16a, Sec22b, Selenok, Sem1, Serinc1, Slc25a3, Slc25a33, Slc25a5, Slc2a13, Slc66a2, Slc6a6,
Smap1, Snrpd2, Snrpd3, Snrpn, Snx1, Socs2, Sod2, Sorl1, Spop, Sptssa, Srp14, Ssr2, Ssr4, Stip1, Stmn1, Stx1a, Supt4b, Supt6, Sv2a, Svop, Syp, Sytl4, Tab3, Tax1bp1, Thbd,
Thyn1, Timm17a, Tle4, Tmem130, Tmem176b, Tmem50a, Tmem59, Tmsb4x, Tmx4, Tox3, Trappc2b, Trappc2l, Tshb, Tspan2, Tuba1a, Tubb4b, Txndc12, Ubb, Ubl5, Ubxn1, Ufc1, Uqcc2, Uqcrb, Usp33, Vamp4,
Vapa, Vbp1, Vstm2l, Xist, Ywhab, Ywhaz, Zc3h15, Zfand3, Zfhx2
